# Finasteride_SW 1088

Organism: Homo sapiens
Source: Harmonizome dataset Tahoe Therapeutics Tahoe 100M Perturbation Atlas
Set type: drug perturbation
Association: gene-drug perturbation associations by differential expression of gene following drug perturbation
Measurement: gene expression by RNA-seq

Finasteride perturbation in SW 1088 cell line (Tahoe Therapeutics)

Increased expression (100):
FTH1, MYH9, ERRFI1, AKAP9, VEGFA, TMSB10, DSCAM, RPL23, VIM, COL5A1, FAM13A, PDE4D, EGFR, COL7A1, RPS3, TRIO, SBF2, COPA, COL6A3, KLF7, MACF1, ANXA2, UBA6, ROBO1, RPL37A,
EIF1, LOXL2, ZMYND8, C1D, PRKCSH, PDIA6, CD55, TMEM158, NUFIP2, RPS12, NAMPT, SQSTM1, EEF2, RUNX1, RPS14, FLOT1, NLGN1, TM4SF1, PCBP2, PGK1, TRPM7, PHIP, CANX, ACTN1, ITGA3,
FSCN1, RAD23B, RPL5, CTNNA1, CALR, ST3GAL1, WDFY2, YBX1, NAV1, SRRM2, FNDC3B, SERTAD2, EIF3D, ZKSCAN1, MLEC, RPL28, ADGRB3, SEPTIN2, GPC6, ANO6, RRBP1, UBR4, PARP4, P4HB, IFI16,
PLOD1, TNIP1, MBNL2, SENP6, PDE8A, DAB2, RPS17, RAB7A, MATR3, TENT5A, PJA2, ADAR, NEK7, ARRDC3, SRGAP1, NUCB2, FNBP4, SAMD4A, RBM5, TBL1XR1, NCOA3, RDH11, DIP2C, FNDC3A, TPR

Decreased expression (100):
MT2A ZC3HAV1 HLA-B HSPA5 ANLN HSP90B1 IGFBP7 ARL6IP1 HNRNPA2B1 ACTG1 GLIS3 SMYD3 CDK6 PRKDC EXT1 MT1X TAX1BP1 CALD1 ITFG1 FN1 COL6A1 H3-3B PDIA4 SEPTIN7 AFF4
TOP2A SDC4 CXCL3 AP2B1 ERC2 EIF2AK3 PTGES2 RAD51B SDK1 SFXN1 IGFBP3 CALM2 SPARC EIF4G2 HIF1A TGFBI ADAMTS6 HOOK2 NFIX FUS CALU HNRNPD COL4A1 COL3A1 JAZF1
LOX TMEM131 FYN GLG1 PFKFB4 IARS1 UBA2 LCORL LRRFIP1 GFPT2 IL6ST TENT4A FER MAPK8 CCNI SEC24D YWHAZ PDIA3 SETD5 WDR45B ACTR2 HIP1 MARCHF7 PTPN12 SCLT1
CKAP2 PAIP2 KMT2E ANAPC10 HPCAL1 ANKRD28 CYP1B1 DHX29 PRPF40A RPL11 SUB1 VOPP1 HNRNPU NCAPG2 MYO9B PDS5B SERINC3 SEMA5A ERO1A RDX RNF130 RASAL2 MRTFA TGFB1 AKAP12
